# GSE65617_0_v_4_aire_mouse

Organism: Mus musculus (genes given as human orthologs)
Source: Harmonizome dataset RummaGEO Gene Perturbation Signatures
Set type: gene perturbation
Association: gene-gene perturbation associations by differential expression of genes across RNA-seq samples from NCBI GEO
Measurement: gene expression by RNA-seq

wt ctec wild type strain b6.129s2 airetm1.1doi/j thymus age 6 8 week old thymic epithelial cells vs ko mtec hi aire strain b6.129s2 airetm1.1doi/j thymus age 6 8 week old thymic epithelial cells (RummaGEO, )

Increased expression (1191):
C1orf115, PPFIA3, SLC8A2, LYPD8, ATP2B4, HOMER2, HLA-DQA1, NDUFC2, KIAA0319, ANXA10, IZUMO4, CCDC87, TNIP1, LCP1, CPEB4, PIM1, CAPG, CCDC50, GNB4, SRGAP1, LIX1, KANSL3, ICAM5, PCK1, SLC16A6,
GDF15, MARCHF5, CHST1, IFT25, MRPS7, RTKN2, RNF180, ACTN3, ATP6V0A1, PPP1R15B, ZMIZ2, PRSS35, PDE4C, PFKM, AZIN2, EPB41L4B, MIP, MOB3A, CLDN4, SNX8, CMTM7, PRAF2, SNX11, KCNH7, ANTXR2,
ADGRG7, INSR, CES5A, PACSIN2, DAPL1, SLC38A6, APOBEC3H, SGSM1, JPH1, TNRC18, CSN2, SERPINB7, SNX31, TBX5, PTPRN2, ARHGAP1, EAF1, PLEKHA2, CCR6, MINAR1, ACSL1, SLC25A13, DSG4, PLA2G4A, ADCYAP1,
DEFB136, PCGF5, HK2, REPS2, E2F2, WNT10B, TAFA2, LAG3, IRF2, CDKN2B, UPK1A, WDR59, LRCH1, POU2AF1, CD52, PHF21B, CACNA2D1, PRR13, PIWIL4, CEACAM18, GFOD1, C9orf72, ABCC4, ARSG, CALCA,
MIOX, MTTP, N4BP2L1, ROM1, NSMCE2, RNF183, RAP1GAP, COLEC12, HCN1, KLK4, PNPLA2, TNP2, ELAPOR1, OCLN, PLSCR5, TMEM82, LYPD6, GLS2, RELT, GRIN2D, DLX5, LONRF3, GMCL1, LAD1, PRUNE2,
DOCK9, CDX1, RNF14, ADAM9, BRINP2, NFATC2, TAGAP, GARIN3, TEC, RHOBTB1, PTPN1, VMO1, DLGAP3, METRNL, DYNC1I1, PPP1R16B, ADAMTS13, HOOK1, GPR179, BICD1, CST6, RET, XKR6, PIK3CB, GMPPB,
HCN4, TRAF6, VGF, BLK, CR2, ANKRD37, STKLD1, BMF, PKIA, WNK2, ARHGEF10L, CNGB1, NETO2, LAPTM5, CHKA, SNCB, KDM1B, NSG2, XKR5, DAPK2, DUSP22, SLC26A1, STOML1, MFHAS1, NBEAL2,
TMPRSS2, LRRC42, ABCA7, CDH8, ANKRD35, NSMCE1, ADM2, DLEU7, CLIC4, AMDHD1, SLC18A1, SANBR, GREP1, LRP2BP, MGAT4A, CHRND, ALAS2, ARG2, SLC17A3, ITGB3, SLC31A2, PSD, MREG, RNF125, CD74,
FLG, SERHL2, MSN, GLTPD2, RUBCNL, CCDC38, SMPDL3A, IL4R, FAR1, RESP18, ARHGAP44, SYT13, LIPC, OSTN, KRT77, PLEKHA4, ARID3B, ZNF641, CEND1, STXBP3, UBD, TMEM200B, ANK1, IL18R1, TFAP2C,
TVP23A, CRELD2, NXPE3, SLC26A9, PCDH12, GAD1, MAP3K14, LSMEM2, GSG1L, FNBP1, SLC43A3, MINK1, WBP2, CNRIP1, SLC13A2, PTPRQ, TMED8, RAC2, PTCHD4, TTLL10, ADGB, LRRC15, NKX3-1, ST6GALNAC3, SRXN1,
NIPAL4, JADE1, BDKRB1, PSORS1C2, RIC3, DOCK6, VDR, SEPTIN9, SCPEP1, S100G, EOMES, NKX2-6, IL23R, ZCCHC18, FCER2, CYBB, SYP, CLIP2, KIRREL2, PRCP, PRORP, FABP12, RGS5, DERL3, STON2,
TMEM156, IL2RG, PDE4A, ELK3, ACOT11, RGS20, SNX29, APOBEC1, TIFA, ADAMTS4, IRF5, NKD2, ICOSLG, GH1, IL40, BTNL2, METTL27, ARID5A, ATP6V0E1, NFKB2, STAU2, SARAF, NOD2, PNMA8C, PITPNC1,
IL12A, KCNMB4, NOS2, CCDC88A, ACKR2, TG, GALNT7, COL25A1, ATP2B2, ADGRD1, TLR1, FAM124A, CYP26A1, MYH15, ERG, C15orf62, S100A13, LPIN3, BDKRB2, KLHL2, NPTX1, UAP1, UTF1, HTR7, CLIC3,
KLF6, TNFAIP6, TGM5, GRB7, PRR11, RHBG, MSI1, CYP27A1, HECW1, PTGER3, CCBE1, RFTN1, F11R, CLCN3, S100A5, ORAI2, MCCC1, MSTN, SNRNP25, STX1B, EML5, VENTX, CSNK2A2, DSG2, GJA4,
CSRNP3, GDPD5, ESRRG, FETUB, DNMT3L, NXPE4, NLRC4, ADAM19, ABCG5, CDKN1A, TBKBP1, MDM2, PLA2G2F, TNFRSF17, PLD4, ALAS1, CDHR5, NPC2, UNC13A, PDGFRB, FUT4, VAC14, P2RX4, CTSZ, GRAMD4,
FOXD3, SNX10, CYTH1, S100A14, CALML3, RASEF, TBC1D8, HPS4, EIF5A2, BMP2K, PRNP, SEZ6L2, KPNA3, GUCD1, SMG7, IPCEF1, CNGA2, GHSR, TNFAIP2, CNNM2, MAP3K15, TMEM72, TNFRSF8, CSK, RTN4RL1,
MSC, INPP5B, TNIP2, ATP6V1C1, ALG6, DUSP4, ULBP1, ARHGEF3, CIB1, TNFRSF9, LRIT1, RAB11FIP1, SLC26A2, FAM171B, PAPSS2, SDF2L1, MUC1, BDH1, PCDH15, FGF21, CDH9, KRT20, GPA33, KSR1, TMCC3,
XYLT1, GOLGA7B, KCNH3, FOXS1, RIOK2, DMPK, S100A3, UFSP1, IFI30, DMXL2, RPRM, GBA1, FUT1, ZBTB7C, ST8SIA5, NOPCHAP1, ITIH1, PALM2AKAP2, FGD5, STARD4, CRB3, OOEP, BMP3, BSDC1, PHACTR3,
ZBTB32, RGS17, SULT2B1, MN1, GPR162, TULP2, AP5B1, FGF10, TTLL2, ANKRD33B, ETV3L, TMEM117, TFRC, GGA3, GAS7, SAMD12, ENOX1, FAM114A2, HEBP1, IL1RN, MIF4GD, EPB42, ZC3H6, PPP4R2, ARSB,
RELN, IKBKB, MRPL13, PTPRT, TTLL3, SNAP91, MPI, RPTN, H1-8, ZBTB18, KLHL18, HDAC9, FAM167A, CSMD2, TMEM151A, CYBA, COL9A2, NCAPH, TSPOAP1, IL1R2, LRRK2, HK3, RAD50, RHBDL2, RNASEH2B,
RGL3, SMPDL3B, BCL2L1, GREM2, USP15, NCF4, FAAH, PGLYRP2, GABPB1, CARD14, MED10, LRRC28, CXCR5, KCNH4, TTC6, ADAMTSL4-AS2, SHE, SLC1A2, MYOM3, ASPHD1, ACVR1C, FDXR, SLC22A7, TNFAIP8, CDCP2,
SCAMP2, SLC41A3, CHRNA10, PRKG2, CACNG8, CASS4, BLNK, COP1, TLR9, PEA15, CPT2, GRK5, ASPM, KNDC1, OVOL1, C12orf43, CAMK2A, SERPINI1, MAN1B1, TGFA, IL1R1, ARFGAP3, SLC6A7, OMP, LRRFIP1,
GRK1, CYFIP2, ADRB2, TNFRSF14, SYNGR2, DENND2A, KCTD13, SYK, PCNX2, COL14A1, RPL3, B2M, GJB2, MARVELD2, CRHBP, IL15, CD40, SH3PXD2A, LPO, DNAH17, FAM135A, SLC6A4, HSPA5, KCNIP3, NTNG2,
ACACB, TRIM67, DIXDC1, PLA2G3, ENTREP2, SCN9A, SLC4A10, IL13, PABIR2, PIGZ, ERO1B, XKR9, CAAP1, GCNT4, SLC26A4, APLP1, DNAI2, KCNH6, CDK14, RASD2, ARNT2, SPAST, YIPF1, HMX3, POU3F3,
ABCC1, IGSF8, CTSE, SMAD1, FNDC7, HAS2, CREBL2, ITPRIPL2, NPTX2, CDC42EP3, CNP, VOPP1, NKX6-2, PAPPA, DNM3, SDR9C7, STAT3, STING1, GALNT17, NTN5, CYB561A3, SMIM24, PABPN1L, ETV6, OGFRL1,
CRISP1, LHFPL2, MORN1, BEND4, ZDHHC14, TMEM18, ADIPOR2, CFLAR, ARHGAP18, PTGS2, FAM194C, CD68, CRYBG1, DUSP15, PRPH, NRG1, NLK, C1orf162, C6orf89, LIPH, AHCYL2, SLC67A2, PRLR, SYT11, CASR,
ANKS4B, RASIP1, DUSP16, DUSP10, PLB1, KCNJ11, PIP5K1B, PHC3, FOXN2, PCDH17, BAZ1A, RALGAPA2, PRDX3, OPN3, C3orf18, SI, BTBD8, SIM1, SLC5A8, FABP4, SYT14, GDA, TUB, IL20RB, FNBP1L,
HLA-DMB, POLG2, SEL1L3, JARID2, MAP3K19, TMPRSS11D, AEBP2, MBP, P2RX3, ABCG8, ADAM12, HMGN3, CYSTM1, CTLA4, LRP1B, SLC7A7, DAPP1, RBM47, MFNG, XPNPEP2, ACAD9, ARRDC2, ADCY1, TKT, CDHR1,
CCDC184, TNFSF9, SYN2, FBXL2, TGM3, PRKCA, GRIA1, ATP6V0E2, GCA, ZP2, TIMP3, COX17, FLT3LG, MEOX1, TASL, FBXO2, ABCC8, FEZF2, CCSER1, SEPHS2, MED26, PHYHD1, SGPP1, TNFRSF10B, MAGI3,
EEIG2, PRG3, TANGO2, KCNG3, KATNAL1, NOL4, ARHGEF28, RASD1, TINCR, CD2BP2, DNASE1L3, ATG13, MAP1A, DES, PKDCC, MFSD1, CCSER2, TSPAN18, HAL, TET2, GPR15LG, CDH17, IL33R, SLC37A1, TUBA8,
FAM89A, SENP1, SLCO4C1, IL9R, AMPH, DPH5, LHX1, WDR31, GSE1, NPSR1, ALDH3B1, RNASEL, ACHE, ELOVL7, NUP85, FSD2, NMRK1, KMO, CD82, IL23A, LRRK1, BCAT2, CTTNBP2NL, SH3TC2, SATB2,
BPIFC, GREB1L, SHISA9, FHAD1, SRL, DIAPH2, EXOC3L4, IRAK2, SYT1, EHD1, SPIB, SPOCK1, PACC1, MICALL2, CALCRL, B4GALNT3, C4orf54, RAVER2, BNIP5, MYO3B, HAMP, FOXP4, BCL10, SERPINA12, SLC35D4,
PRPS1, USP16, KCNK6, SLC15A3, FMN2, KLHDC7A, SMTNL1, HLA-DOA, VIL1, HNF1A, TTYH2, TNIP3, NKX2-4, OLFM4, SERPINA9, KIF9, NCF1, ADAM8, GRIN2C, SYT17, TMPRSS4, RILPL2, DAAM1, FRMPD3, SNCG,
UNC93B1, CYP17A1, C1orf50, CEMIP, CRNN, ERO1A, PLXNA4, KRT10, FADS6, TFDP1, TBCD, MGAT5, TSPYL5, NSMCE3, CACNA1E, SIRT1, NECTIN4, ITLN1, CYGB, CACNA1H, CYP8B1, FAM43A, TAFA1, DENND4A, TNFRSF11A,
TIAM2, PDCD1LG2, GRAMD1B, CRTAC1, FMNL2, SPATA2, CHRNA1, RBPJ, NIPA2, RTN4R, STAT5B, IL12RB1, KCNJ3, TTC39A, GTF2IRD2, GREM1, SEC14L2, TENT5C, IP6K3, ADORA3, DHH, IRF8, SLIT3, RALGPS1, SNRPN,
POU6F2, PAK4, GPHN, CACNA1B, HSD17B14, STAC, CNTNAP2, CARMIL3, SLC17A8, MTHFD1L, STRA8, HLA-DOB, MYO6, DPP10, EIF2B5, ELL3, SGPL1, C1QTNF6, POLA2, C17orf58, NET1, CCDC33, CDS2, SAR1B, ZNF750,
NFASC, SLC60A1, RIMKLA, RIMS2, APBA1, FARP2, PLPPR3, PTGIR, RASAL2, TMEM151B, NUAK1, TDP1, TBC1D30, CLMP, LLGL2, WDFY2, BICDL1, AIF1L, SEMA4D, SDHAF1, DRC7, VASH2, IGFALS, VPS37B, ITGB8,
HORMAD1, FAM3D, SLC41A1, FRMPD2, INF2, PDE1C, BRINP3, CCR4, DHCR24, PRODH, SCG5, SMPD3, DIO1, MRPL38, OTULIN, DHDH, ST6GALNAC2, TTLL9, SEL1L2, RAD54B, A4GALT, SPOCK3, TRIB3, PAK1IP1, AK2,
RGR, BNIP3, CPNE4, DCTN3, LRRC23, MRC1, ZFYVE28, SCN8A, RNF19A, TPH1, SLC7A8, ARFGEF2, UTS2B, MAP3K1, YPEL4, NCF2, USP35, GAB2, ATP8B4, TRAK2, MEF2B, RAPGEF5, CRIP3, GRHL3, CHRNB4,
CD276, KIAA0319L, GCNT1, GTF2A1, DGAT2, ANO9, SLC17A5, HSP90B1, ING1, TNFRSF11B, RUNX3, MKRN2OS, FUT8, SYNC, NLRP10, ATP1B2, GDAP1, EXOC2, TEX14, IL36R, PCDH7, SLC38A1, PLD1, BIRC2, OSTF1,
C14orf132, CSPG5, ADAM17, MINDY4, KLHL3, MEP1A, SLC4A11, CTSH, ADAMTS14, ELF4, MICAL2, KIAA0930, DNAAF3, CLDN23, CHRNB2, AIRE, SERPINA7, EPYC, SRGN, SERPINE1, SEPTIN6, SLC9A7, DRC5, MAMSTR, NAMPT,
SH2D3C, IGSF9B, HDC, CYSLTR2, TRIM46, TNNT2, ST14, ATF5, WSCD2, PTK2B, TBX3, FAS, SEMA3B, CCL19, CLDN7, ATP4A, TJP3, B3GALT5, IZUMO1, ACSS2, CHRNA5, KIF4A, ZNF318, MADD, ANKH,
CADPS, KRT16, TSHZ3, CD70, MYH4, CNTN1, S100A16, SOX21, TNF, IL4, TSPO, PLBD2, NPAS4, NIBAN3, KLHL5, FMN1, S1PR1, CYYR1, NFKBIE, PEX10, DNAJC6, LRFN2, CACNA1S, FBXW10, CTPS2,
SERP2, RFX5, LTA, RGSL1, SLC25A35, SLC29A3, PNMA8B, SLC24A4, RAPGEF1, STX7, TRMT9B, MBOAT1, MUC17, MED12L, TBX21, CASZ1, CADM2, MTHFS, ESPNL, NEB, ASPRV1, BIK, TTN, BSPRY, ABHD16B,
FAM107B, RYR2, KCNJ5, KLF12, SESN2, PDLIM4, EPHA2, C3orf80, RETREG1, ZDHHC24, ME1, MRM2, LARP6, ST3GAL5, SLC34A2, LRRC9, DSCAML1, CYP4F22, TRAF2, FBXO7, ASIC3, TBX15, COLQ, CLDN3, INSM1,
NFKBIA, CRACD, SCN5A, LRAT, EFCAB11, SLC22A3, RAB26, SWAP70, CHRNA3, VSTM2L, COL22A1, NRXN1, STRA6, HERPUD1, MUC3A, SYNJ2, RASSF3, CD80, SNN, RAB32, CD72, KRT78, FOXJ1, LINGO1, CLEC12B,
CHST2, MGST3, PROKR2, DOCK10, KCNB1, PIM2, SGK3, ATG4A, AP3M2, CPNE2, FILIP1L, LY9, TANK, TMC8, TMEM171, HAGH, CNTNAP1, STAT5A, TMIE, PLA1A, DPP3, ERBB2, FAABTP, GJB6, SOAT2,
THRSP, PRPF38B, PLAGL1, COL6A5, SLCO5A1, UBXN11, SLC30A2, DTX2, TAC4, PSD3, FCGBP, BCL2L15, GDAP1L1, PDGFB, TRIM7, MAOA

Decreased expression (1089):
ABAT, ABCA1, ABHD4, ACAA2, ACAD11, ACAD8, ACADL, ACADM, ACADSB, ACKR4, ACP3, ACP6, ACSF2, ACSL3, ACVR1B, ACVR2A, ADAM28, ADAMDEC1, ADAMTS1, ADAMTS10, ADAMTS18, ADAMTS19, ADAMTS6, ADAMTSL4, ADD3,
ADGRA3, ADGRF5, ADGRG2, ADI1, ADK, AEBP1, AFAP1, AFAP1L2, AGO4, AGRN, AIDA, AJUBA, AKAP19, AKAP8, AKR1B1, ALDH1L1, ALDH2, ALDH6A1, ALDH7A1, AMER1, AMOTL1, AMPD3, ANAPC5, ANG, ANGPT1,
ANKRD10, ANKRD44, ANKRD6, ANP32A, ANTXR1, ANXA2, ANXA6, AOX1, AP2A2, APBB1, APOC1, APOE, APPL1, ARFIP1, ARFIP2, ARHGAP12, ARHGAP24, ARHGAP25, ARHGAP31, ARHGAP35, ARHGAP6, ARHGEF25, ARHGEF26, ARL13B, ARL5A,
ARMCX1, ARMCX2, ARMCX3, ARMCX6, ART3, AS3MT, ASAH1, ASPH, ASRGL1, ATP10A, ATP1A1, ATP1B1, ATP1B3, ATP8A1, ATP8B2, B3GALNT1, B3GLCT, B4GALT4, BACE1, BACE2, BAG3, BAMBI, BBX, BCAM, BCL11A,
BCL2, BEX3, BGN, BICC1, BLTP3B, BMPR1A, BMPR2, BNC1, BNIP2, BOC, BPNT2, BST2, BTBD7, C19orf12, C1QL3, C1QTNF3, C2CD5, C3orf70, CACHD1, CACNA1C, CACNB4, CALCOCO1, CALD1, CALM2, CALU,
CAMK1D, CAPN2, CAPNS1, CAPRIN2, CASTOR1, CAV1, CAV2, CAVIN3, CBLB, CBX6, CC2D2A, CCDC171, CCDC3, CCDC66, CCDC68, CCDC80, CCDC9B, CCL21, CCN1, CCNI, CCNO, CD151, CD200, CD302, CD44,
CD81, CD99L2, CDAN1, CDC16, CDC42BPA, CDH11, CDH3, CDK20, CDON, CDS1, CEP78, CEP89, CERS2, CERS3, CERS6, CFL2, CH25H, CHIC1, CHMP2B, CHPT1, CHRD, CIBAR1, CLCA2, CLCN2, CLDN1,
CLDN12, CLEC11A, CLSTN1, CLU, CMPK2, CMTM3, CNNM3, CNTLN, COBL, COBLL1, COL12A1, COL18A1, COL3A1, COL4A1, COL4A2, COL4A4, COL4A5, COL6A1, COL6A2, COL8A2, COLGALT2, COPG2, COPZ2, COQ2, CPNE8,
CPQ, CPT1A, CPXM1, CRACDL, CREB3L2, CRIM1, CRK, CSAD, CSGALNACT2, CSNK1E, CTDSP1, CTDSP2, CTDSPL, CTF1, CTH, CTNS, CTSD, CTSL, CUEDC1, CUL5, CUX1, CX3CL1, CXADR, CXCL12, CYP1B1,
CYP39A1, CYRIB, CYS1, CZIB, DAB2, DAG1, DBT, DCAF6, DCBLD2, DCDC2, DCN, DCUN1D4, DDHD2, DDR1, DECR1, DEGS1, DENND1A, DENND5A, DGKA, DHX57, DIPK1A, DIPK2A, DIRAS2, DIS3, DISP1,
DKK3, DLC1, DMD, DMRT2, DMRTA1, DNAJB4, DOCK8, DPP6, DPYSL2, DRAM1, DSC2, DSC3, DSE, DSEL, DSTYK, DTWD1, DTX3L, DTX4, DUSP11, DUSP6, DZIP1, E2F6, E2F8, ECHDC2, EDA,
EDAR, EEF2K, EFEMP1, EFEMP2, EFNA1, EFS, EGFR, EHBP1, EHD2, EID1, EIF2AK2, EIF4G3, ELOVL6, EMP1, EMP2, ENAH, ENPP1, EOGT, EPDR1, EPHA1, EPHA3, EPHB6, EPHX1, EPM2AIP1, EPS8L1,
ERAP1, ERCC5, ERGIC1, ERICH3, ERRFI1, ESYT1, ETNK1, ETS1, EVA1C, EVC2, EXT1, EXT2, EXTL3, EYA1, EYA4, F2R, FAM114A1, FAM120C, FAM13A, FAM20A, FAM3C, FAM53B, FARP1, FAT3, FBLN1,
FBN1, FBXO10, FBXO3, FCGRT, FECH, FERMT2, FEZ2, FGF1, FGF16, FGFR1, FGFR2, FHL1, FKBP14, FKBP3, FKBP4, FKBP7, FKBP9, FLNA, FLOT2, FLRT2, FLRT3, FMO1, FNDC3B, FNTA, FOCAD,
FOXC1, FOXG1, FOXO1, FOXP1, FRAS1, FRMD4A, FRMD4B, FRMD6, FRMPD1, FST, FSTL1, FTH1, FTO, FUNDC1, FUS, FXYD3, FZD2, FZD3, FZD4, G3BP2, GAB1, GABARAPL1, GABBR1, GALNT14, GARIN4,
GAS1, GAS6, GCFC2, GCLC, GDI2, GHRL, GLI3, GLIS2, GLO1, GLRB, GLUL, GNA14, GNAI1, GNAQ, GNG12, GNPTAB, GOLIM4, GPAM, GPC2, GPC4, GPM6B, GPR27, GPR88, GPRASP1, GPRC5A,
GPRC5C, GPSM2, GPX3, GPX8, GRHL2, GRIA3, GRIN3A, GRN, GSN, GSTK1, GUCY1A1, GULP1, HAS3, HDAC4, HDAC7, HDGFL3, HEATR5A, HECA, HEPH, HERC6, HEXB, HEY1, HEY2, HIF1A, HIP1,
HIVEP2, HMCES, HMGB1, HMGN1, HNRNPR, HOXA2, HOXA3, HPGD, HS6ST2, HSD17B10, HSD17B7, HSDL2, ID2, ID4, IDH1, IFI27L2, IFIH1, IFIT2, IFNAR2, IFNLR1, IGDCC4, IGFBP3, IGFBP5, IGFBP7, IGIP,
IGSF10, IKBIP, IKZF2, IL33, IL6ST, IL7, IMPA2, INPP5F, IRF7, IRF9, IRS1, ISG15, ISL1, ISOC1, IST1, ITGA8, ITGAV, ITGB1, ITM2B, ITPRID2, IVD, JAG1, JAG2, KANSL1L, KAT2B,
KAZALD1, KCNH1, KCNJ2, KCNK1, KCNK2, KCNK4, KCTD1, KCTD4, KDELR2, KIF13A, KIF2A, KIRREL1, KLF11, KLF3, KLHDC1, KLHDC2, KLHL13, KLHL23, KLHL42, KLHL8, KRT5, KRT7, L3MBTL3, LAMA3, LAMA4,
LAMB1, LAMB3, LAMC1, LAPTM4A, LAPTM4B, LARGE2, LATS2, LBP, LCN2, LDLRAD4, LGALS3BP, LGALS9, LGALSL, LGR4, LHFPL1, LIFR, LIMCH1, LIMK2, LIX1L, LMO4, LOX, LPAR1, LPAR6, LPCAT2, LPP,
LRATD2, LRCH2, LRIG3, LRP12, LRRC17, LRRC4, LRRC55, LTBP3, LUC7L2, LY6E, LZTS1, MAGED1, MAGED2, MAGEE1, MAGEH1, MAML2, MAN1A2, MAN2A1, MAN2A2, MAP2, MAP2K4, MAP3K12, MAP3K20, MAP4K3, MAP4K5,
MAPK14, MAT2A, MATN4, MBD2, MBLAC2, MCAM, MCC, MDGA1, MECOM, MEF2A, MEIS1, MEIS2, METTL9, MGAT3, MGAT5B, MGP, MGST1, MIER1, MINAR2, MITD1, MITF, MKX, MLLT3, MMACHC, MMD,
MMP2, MMUT, MOCOS, MPDZ, MPP1, MPPE1, MPPED2, MPZL2, MRPL3, MSL1, MSRB3, MSX1, MTAP, MTCL1, MTF2, MTMR11, MTR, MTSS2, MTUS1, MXD4, MXI1, MXRA8, MYADM, MYL6, MYLIP,
MYLK, MYOF, N4BP1, NAB1, NADK2, NBDY, NBEAL1, NCKAP1, NCS1, NDRG1, NEDD4, NEDD4L, NEDD9, NF1, NFAT5, NFE2L2, NFIA, NFIB, NHS, NIN, NIPAL2, NKAIN4, NLGN2, NOD1, NOTCH3,
NPHP1, NRBP2, NRIP1, NT5E, NTF4, NTRK3, NUMBL, NUTF2, NYNRIN, OAS3, OAT, OCRL, OLFM1, OLFML1, OLFML2A, OPHN1, OSBPL6, OSBPL9, OSGIN2, OSMR, OTUD1, OXCT1, OXR1, P2RY1, P3H4,
P4HA3, PABPC4L, PAFAH1B2, PAFAH2, PAIP2B, PALLD, PALMD, PANK3, PAQR8, PARD3, PARD6G, PARP12, PARP14, PARP6, PARP9, PAX1, PAX9, PBX1, PBX3, PCDH18, PCDHB14, PCGF2, PCNX1, PCSK6, PCYOX1,
PDE7A, PDGFC, PDPN, PDXK, PERP, PFN2, PGM5, PHACTR2, PHF6, PHKA1, PHLDB2, PICALM, PIK3IP1, PIK3R1, PIP4K2B, PITPNM2, PITRM1, PKD2, PKP4, PLA2G7, PLCD1, PLCG1, PLCXD1, PLD2, PLEK2,
PLEKHA7, PLOD2, PLPP1, PLPP3, PLS3, PLSCR2, PLSCR3, PLTP, PLXDC2, PLXNB1, PMEPA1, PODN, POFUT2, POGLUT2, POGLUT3, POGZ, POU6F1, PPIC, PPM1F, PPP1R3B, PPP2R3A, PPP4R4, PPT1, PRDM5, PRDX5,
PRKAA2, PRKACB, PRKAR1A, PRKCH, PRKCI, PRKCQ, PRKD3, PROB1, PROS1, PRPS2, PRR5L, PRRC1, PRRC2B, PRRG3, PRSS23, PRXL2C, PSAT1, PTAR1, PTBP2, PTER, PTGDR, PTGFRN, PTK7, PTN, PTPN12,
PTPRD, PTPRF, PTPRZ1, PXDC1, PYGB, PYGO1, QKI, QSER1, RAB11FIP2, RAB12, RAB13, RAB27A, RAB27B, RAB30, RAB34, RAI14, RALGPS2, RAP2B, RAPGEF3, RAPGEF4, RASSF5, RASSF9, RBBP9, RBM43, RBM5,
RBMS2, RBMS3, RBP1, RCAN3, RCN1, RCN2, RCN3, RDX, REST, RFLNB, RGCC, RGMA, RGMB, RGS12, RGS7BP, RHOBTB3, RHOQ, RHPN2, RIGI, RIMKLB, RMND5A, RNASE4, RND3, RNF103, RNF130,
RNF139, RNF2, RNF213, RNF217, RO60, RPGRIP1L, RRAS, RRP1B, RSAD2, RSU1, RTP4, RUNX1, RUSF1, RWDD3, RYK, S100A10, S100PBP, SALL2, SAMD5, SAMD9L, SASH1, SAV1, SCARA3, SCARB2, SCMH1,
SCN1A, SCN1B, SCOC, SDAD1, SDC2, SDC4, SEC62, SEC63, SELENON, SELENOP, SEMA3A, SEMA3C, SEMA5A, SEPTIN10, SERPINB5, SERPINE2, SERPINF1, SERPING1, SERPINH1, SESN1, SETD7, SF3B1, SFXN1, SFXN2, SFXN5,
SGCE, SGK1, SGSM2, SH3D19, SH3PXD2B, SHANK1, SHFL, SHISA2, SHISA4, SHROOM4, SIMC1, SIRPA, SIVA1, SIX5, SLC12A2, SLC12A7, SLC16A2, SLC16A7, SLC1A4, SLC20A2, SLC23A2, SLC25A17, SLC25A21, SLC25A30, SLC25A36,
SLC27A3, SLC29A1, SLC2A12, SLC2A3, SLC2A9, SLC30A4, SLC35D1, SLC35F1, SLC37A3, SLC38A4, SLC39A10, SLC39A8, SLC44A2, SLC46A1, SLC46A2, SLC66A3, SLC6A8, SLC7A2, SLK, SLTM, SMAD5, SMARCA1, SMARCD3, SMIM14, SMIM30,
SMO, SMOC2, SMURF2, SNAI2, SNCAIP, SNTB2, SOBP, SOCS5, SORD, SPACA6, SPAG9, SPARC, SPARCL1, SPART, SPATS2L, SPICE1, SPNS1, SPRED1, SPRY1, SPTBN1, SPTSSA, SRGAP2, SRGAP3, SRSF12, SSBP2,
SSBP3, ST3GAL1, ST3GAL2, STAM, STARD5, STAT1, STAT2, STAU1, STK26, STOM, STX12, STXBP4, SUCO, SULF1, SUSD4, SV2B, SYDE1, SYNM, TANC2, TAOK1, TAPT1, TARBP1, TAX1BP3, TBC1D19, TBC1D31,
TBC1D9, TCEAL8, TCEAL9, TCERG1, TCF12, TCF7L2, TCIRG1, TDRD3, TELO2, TFDP2, TGFB3, TGFBI, TGFBR2, TGFBR3, THAP12, THRA, TIAL1, TIMP2, TIPARP, TIRAP, TLCD4, TLE4, TLR3, TLR4, TLR5,
TM4SF1, TMEM150A, TMEM154, TMEM252, TMEM64, TMEM65, TMEM87B, TMEM8B, TMTC3, TNFRSF19, TNFRSF1A, TNIK, TNS1, TOM1L1, TOM1L2, TOR3A, TP63, TPBG, TPCN2, TPD52, TPM1, TPM4, TPST1, TRAK1, TRIB2,
TRIM16, TRIM2, TRIM21, TRIM25, TRIM29, TRIM32, TRIM59, TRIM68, TRIP10, TRPV3, TSEN34, TSPAN12, TSPAN7, TSPAN9, TTC21B, TTC24, TTPA, TULP3, TUT4, TWSG1, TXNIP, UBA5, UBE2D1, UBE2H, UBE2Q2,
UEVLD, UGP2, UNC119, UNC79, USP11, USP54, USP6NL, UTP20, VANGL2, VEZF1, VLDLR, VSNL1, WDFY3, WDR35, WFIKKN2, WLS, WNT4, WNT5A, WSCD1, WTIP, WWC2, WWTR1, XAF1, XDH, XPOT,
XRCC5, YAP1, YBX3, YEATS2, YPEL3, ZC3H11A, ZC3H12C, ZC3HAV1L, ZCCHC2, ZCCHC24, ZDHHC1, ZFP2, ZFP36L1, ZFP57, ZFP90, ZFTA, ZFYVE21, ZFYVE9, ZHX3, ZMYM3, ZMYM4, ZMYND11, ZNF185, ZNF280C, ZNF326,
ZNF354C, ZNF385B, ZNF395, ZNF449, ZNF503, ZNF532, ZNF606, ZNF608, ZNF609, ZNF704, ZNF740, ZNF827, ZSCAN26, ZYX

Study: GSE65617
Link: https://rummageo.com/term-search?q=GSE65617
